Gene set: ARAP3
Species: Homo sapiens
Database: Harmonizome dataset CM4AI KOLF21J CRISPRi Gene Perturbation Atlas
Description: ArfGAP with RhoGAP domain, ankyrin repeat and PH domain 3. This gene encodes a phosphoinositide binding protein containing ARF-GAP, RHO-GAP, RAS-associating, and pleckstrin homology domains. The ARF-GAP and RHO-GAP domains cooperate in mediating rearrangements in the cell cytoskeleton and cell shape. It is a specific PtdIns(3,4,5)P3/PtdIns(3,4)P2-stimulated Arf6-GAP protein. An alternatively spliced transcript has been found for this gene, but its biological validity has not been determined. [provided by RefSeq, Sep 2008] (NCBI Entrez Gene Database, 64411)
Set type: gene perturbation
Association: gene-gene perturbation associations by differential expression of gene A following perturbation of gene B
Measurement: gene expression by RNA-seq

Increased expression (237):
FGD4, RSPO1, MYOM3, GIMAP1, SLC23A3, TRAT1, TRPV3, TRPV5, ADAMTSL5, GNAT1, USP50, SIGLEC9, HSD3B2, SCGN, KLRK1, TSGA13, MGAM2, PDYN, EPPIN, TM4SF1, CAPNS2, SSTR1, RIMBP2, EDDM3A, RGPD4,
KRTAP13-4, CD33, VPREB3, ZC3H11B, BOD1L2, ASCL1, GGN, KCNK15, MMP12, ANGPTL5, NPR3, EN2, MAGED4, LGI1, NPIPA3, MISP, ITIH2, TMEM39A, TMEM132C, KIAA1755, NR4A3, CENPT, HEPACAM, CSRP3, SPMAP1,
TRAPPC3L, CD300LF, MYH8, VN1R1, SMLR1, C20orf202, KLB, ADRB1, PAPOLB, ASB9, ALDOB, GIPC3, CIMIP7, GLYATL1B, CFAP299, H1-8, RTL5, CABCOCO1, MINAR2, DNAAF8, G6PC1, TTLL13, GC, C10orf53, GGT6,
OR1F1, PCDHA3, FAM90A20, RLBP1, RS1, TAS2R39, TBX20, COL19A1, SIX3, OR51B5, CBLN3, FAM228A, F5, KL, LTK, OPN5, NR0B1, EXOC3L1, CREB3L3, MSX2, TMEM232, MCF2L, MSANTD1, POU2AF1, ADGRA1,
UBQLNL, BSPH1, HDAC8, RGSL1, PIP, SUPT20HL1, EDN3, KCNK9, GNA15, IL17REL, GP1BB, AGAP2, SIGLEC15, TSPYL6, ERICH6B, TIGIT, HHLA2, MKNK1, TRIM55, CPA5, EMP1, RSPH10B, MUCL1, PKDREJ, GLT1D1,
WFDC6, VWA3A, CYP26B1, CAMK2B, SLC2A5, KLF1, CDHR5, CHRNA2, KRT222, PKHD1L1, PYHIN1, PMP2, SDSL, TM4SF19, KCNA1, GSC2, MGAT1, PSG9, KAZALD1, POU3F3, NUTM2A, CYP2C19, MLC1, TMEM156, BCL2A1,
ITGAM, SLC51B, GOLGA8N, TRPM1, CLEC18B, CMPK2, ABCA13, PSG6, AZIN2, TSPAN32, GPR61, LYZ, DLX2, CMTM5, VAV1, TBPL2, SLC38A3, AKR7A3, CARD9, C5AR2, LRRD1, RBM20, SOX12, MCC, YY2,
ETV7, KIF1C-AS1, RIPOR2, ACSF2, TXNIP, SLC38A4, ACVR2B, ABCA10, TRIM7, TSPOAP1, PHACTR2, CD109, SH3BP5, MISO1, USP28, SUSD6, LIPT2, SZT2, CEP290, NUF2, PPFIBP1, MEF2B, ZNF844, ZNF682, HROB,
MAP2K4, SLC16A11, PIGX, UBE2C, SHROOM2, MBD1, BAIAP2L1, NHERF1, PPL, SMIM14, FBXO28, SOS2, GATB, SEMA4F, RNF146, TFAP4, MARF1, APBB1, SUN3, ODAD1, GOLT1B, CORIN, TRIO, SLC4A4, TXLNA,
TENT4A, DHRSX, MOAP1, GARNL3, CCDC144A, LCMT2, BTBD3, CASP10, SLIT2, ABHD12B, HCRT, MAGEF1

Decreased expression (96):
NPSR1, FAM107A, RASD1, PTPN7, SERPIND1, ZHX3, GRINA, OR56A3, SV2C, PRSS8, ARPC2, RNASE1, ZNF563, GYPB, TNFAIP3, ARAP3, ERAS, MAP1LC3C, IFI6, SPEGNB, LIPH, TBX6, SAPCD1, CEND1, SDS,
PDPR, SDR42E2, C1orf105, GREP1, RASA4, SMIM45, GBX2, ANKRD65, PTGER2, EXT2, SARS1, GPR78, CLEC4G, EMP3, TENT5D, RGCC, ANKS4B, H2AC7, FSHR, CCDC121, RPGRIP1, CFAP100, DGAT2L6, MLXIP, LRRC37B,
SYF2, CORO2B, ZNF491, MLST8, RNF170, FLT3LG, STMN1, TOMM5, ANGPT4, RCAN1, JOSD2, TMEM265, DYSF, H2BC8, GUK1, EFNA4, PA2G4, HTR1F, ING2, CD96, GATD1, P3H3, SELENOW, SLC39A10, TTLL6,
SRP14, PCDHA10, C12orf76, PRDM11, CRIPT, GDPD5, TUNAR, GALNT8, ZDHHC23, BHMT, PPP1R1C, INSL6, MYH15, ASB2, SMC1B, MIXL1, RPS13, WDR24, STX8, CFL1, OXA1L
